Gene list: CRCGN009_HEPG2_24H:F22
Species: Homo sapiens
Database: Harmonizome dataset Carcinogenome Chemical Perturbation Carcinogenicity Signatures
Description: kepone 4.92 um perturbation at 24 h in HEPG2 (Carcinogenome)
Set type: small molecule perturbation
Association: gene-small molecule perturbation associations by differential expression of gene following small molecule perturbation
Measurement: gene expression by L1000 assay

Increased expression (34):
MAP7, CYCS, TIAM1, MAMLD1, PNKP, GPER1, DHX29, HERC6, LCN2, GPATCH8, INPP4B, NOSIP, CDPF1, SMARCD2, LOC122526780, CASP10, TPK1, DYNLT3, UBQLN2, CXCL2, NFATC4, IKZF1, PCDHB11, RRS1, CXCR4,
CEP57, PRR15L, NENF, PHKA1, LIM2, ATP5IF1, NDUFS4, CARMIL1, TUBB6

Decreased expression (28):
PCNA CD320 OXA1L STUB1 COG2 SCAND1 CHMP4B CNDP2 ADI1 EGF CDKN1B HMGCS1 ZW10 TARBP1 CSK IARS2 ITGB1BP1 IDH1 PLEKHJ1 CTSD CTNND1 HERPUD1 TLCD3A MAPK13 TOR1A
FBXL12 TSEN2 CCNB1
